Gene set: Capecitabine
Species: Homo sapiens
Database: Enrichr library LINCS L1000 Chem Pert Consensus Sigs
Set type: genes differentially expressed after treatment with a drug or compound
Resource: https://maayanlab.cloud/sigcom-lincs/#/Download

Up-regulated or higher (248):
PAQR6, MYBPC1, DHFR, ASCL1, NCAPG2, ZIC1, WIF1, IDE, B4GALT6, SORL1, MNDA, NEFH, HAMP, BIRC5, VSNL1, SMS, GABRA1, RAB25, CTSS, FKBP14, ZMYND11, ITGB2, DKK1, IKZF1, KLK2,
ARHGAP26, SLC12A5, CDH18, TARP, APOBEC3B, CXCL8, LRP4, NR1D2, SNRPD1, SMC2, ASTN2, CAMP, BHLHE41, TMEM100, LRRN3, SPARC, CDH3, APOO, SV2A, AQP4, CCDC86, PLOD2, SELL, TSPYL5, IDH2,
RDH11, TFRC, AGT, TTC27, EFHD2, CSRP1, LYZ, SEH1L, ZWILCH, BCL2A1, YME1L1, CLDN10, SLC2A5, ENC1, ABHD2, CCNA2, SLC5A6, CLEC11A, CD52, ATAD2, KDM3A, RFC5, CDKN3, SCD, HSPB1,
MRPS16, TESC, PRPF4, RBBP7, PLP1, LY86, GRIA1, SNAP25, LCK, DNAJC9, HOMER1, NAMPT, MME, SLC47A1, CHL1, HSPA8, TPM4, TREM1, GCA, ERAP2, FADS1, IFRD2, ETNPPL, ARG1, MPP1,
RFC3, FAIM2, CD59, CD3E, CXCL5, GAD1, AZIN1, TBC1D4, PLAC8, KCNJ16, SLC35E3, LAIR1, STEAP1, NPY, WSB2, TM6SF1, ANP32E, SLC25A37, PADI2, RCN1, TMEM164, HAL, DNTT, ARHGAP6, PTX3,
PDE4B, CX3CR1, OLFM1, ZNF274, TPX2, EIF5, FAM107A, TNFRSF11B, APOC1, KLK3, AK4, DLK1, MAL, TRMT2B, SMAGP, PRKCA, FGF1, CD69, PIR, CD53, APOC2, RAB27A, COL1A2, GFAP, SVIL,
RBL2, ICAM2, SELENOW, SORD, PI3, TBL1X, FGR, ACOT9, EDEM3, MREG, OPHN1, NMI, ABHD6, POLE3, COL6A3, STAR, S100B, PIK3R1, RNASE6, SRPX2, TRMT5, RHOB, MMP12, ADAT1, YWHAZ,
DLGAP5, DLD, DOK5, FABP7, PSIP1, SMURF2, LYN, MMP9, NFAT5, LTF, MSMB, FAR2, TOR1A, FAM111A, SH3GL2, A2M, SPIN1, MPO, PMP2, RGS1, CHIT1, GAP43, TUBD1, CCK, NRIP3,
LAPTM5, ADI1, SYT1, CDH2, EXOSC2, GABRB1, RHOC, SCG2, RRAGD, DTNA, PPP1R13B, GINS1, BEX1, IKBKE, BANF1, PDE8B, CHI3L2, APOE, DIRAS3, HACD3, SLC17A7, ATP1B2, PCP4, NCAPD3, AKR7A2,
DCXR, MAPT, DLG5, ARHGDIB, IGFBP5, FBP1, CCNG1, ARL6IP1, MGP, PNMA2, TBC1D31, HPRT1, SLC15A2, NRCAM, KIF5C, GNG4, CTNNA2, SLC39A4, HMMR, TSPAN5, RGS4, MRTO4, TYRP1

Down-regulated or lower (244):
ADCY9, ADH1B, ADH1C, ADIPOQ, ADO, AKAP8L, AKR1C1, AKR1C3, AMDHD2, ANKRD10, APOD, AQP3, ARNT2, ASNS, ASPN, ATF4, BCAM, BICC1, BIRC3, BRD2, BRD4, BTG1, CA12, CA2, CASP10,
CCN2, CCNG2, CCR2, CD40, CD70, CDKN1C, CEACAM5, CEACAM6, CELSR1, CFD, CFH, CFTR, CHRDL1, CLC, CLEC10A, CLEC3B, CNIH4, COL11A1, COL14A1, COMP, CPA3, CPB1, CPE, CRABP2, CRIP1,
CXCL14, CXCL2, DCLK1, DCN, DCPH1, DEGS1, DOCK9, DPT, DUSP7, EGFL6, EIF1AY, ELN, EPHX1, EXT1, EZR, FABP4, FBLN1, FCER1A, FGFR2, FGFR3, FKBP11, FKBP4, FMOD, FRZB, FST,
FUT1, FXYD2, GADD45A, GAS6, GEM, GNA15, GPC4, GPNMB, GPR161, GPRC5A, GREM1, GSE1, GSTA1, GSTP1, HABP2, HDC, HIC2, HMOX1, HOXD1, HPGD, HPSE, HSPA4, HSPA6, ID1, IFI27,
IFI44L, IFI6, IFIT1, IGF1, IGFBP6, IL18, IRF7, ISLR, ITGBL1, JCHAIN, KLF4, KRT13, KRT14, KRT16, KRT6A, LAMA5, LAMB1, LAP3, LEPROT, LEPROTL1, LGALS4, LGR4, LPCAT1, LRRC15, LUM,
LY6E, MALL, MBP, MECOM, MED13, MEST, METRN, MFAP5, MGLL, MN1, MX1, MX2, MYO1D, NEU1, NFATC3, NRBF2, NUAK1, NUDT9, NUPR1, NVL, NXN, OLFML2A, ORC1, OSBPL10, OXA1L,
PANX1, PAPSS1, PCSK5, PDGFRA, PDGFRL, PEG10, PGRMC2, PID1, PLAAT3, PLEKHM1, PON3, PPFIA1, PPL, PPOX, PPP1R3C, PROCR, PROM1, PTCH1, PTGER4, PTP4A3, PTPN13, RABAC1, RBM34, RBPJ, REC8,
REEP1, REG1A, RHBDF1, RNASE1, RNH1, RPS6KA5, RRAD, RRAGC, RTN2, RUNX3, SCGB1D2, SCGB2A1, SCGB2A2, SCNN1A, SERPINE2, SETBP1, SFRP4, SFTPD, SH3BGRL, SH3BP4, SIX2, SLC30A1, SLC34A2, SLC38A1, SLC39A8,
SLC3A1, SLC3A2, SLC6A8, SLC7A5, SLCO4A1, SLIT2, SLPI, SMAD7, SNAI2, SOWAHC, SOX11, SPINK1, SPON1, SPP1, SRRM2, SST, STK10, STK26, SUPV3L1, TAX1BP3, TCN1, TENT4A, TGFBI, THBD, TIMP3,
TMEM45A, TMPRSS3, TMSB15A, TNFSF10, TNNT1, TOX3, TPD52, TPPP3, TPSAB1, TPSB2, TSPAN13, TYMP, UVRAG, VDR, WDR26, WNK1, ZBED2, ZDHHC11, ZNF586
